# CRCGN014_HEPG2_24H:J11

Organism: Homo sapiens
Source: Harmonizome dataset Carcinogenome Chemical Perturbation Carcinogenicity Signatures
Set type: small molecule perturbation
Association: gene-small molecule perturbation associations by differential expression of gene following small molecule perturbation
Measurement: gene expression by L1000 assay

UnTrt perturbation at 24 h in HEPG2 (Carcinogenome)

Increased expression (26):
- UBQLN2 (ubiquilin 2)
- FZD7 (frizzled class receptor 7)
- MLLT11 (MLLT11 transcription factor 7 cofactor)
- C2CD2 (C2 calcium dependent domain containing 2)
- PPARG (peroxisome proliferator activated receptor gamma)
- ABHD6 (abhydrolase domain containing 6, acylglycerol lipase)
- TIAM1 (TIAM Rac1 associated GEF 1)
- MINDY1 (MINDY lysine 48 deubiquitinase 1)
- DYNLT3 (dynein light chain Tctex-type 3)
- SMARCD2 (SWI/SNF related BAF chromatin remodeling complex subunit D2)
- EPHA3 (EPH receptor A3)
- ZNF589 (zinc finger protein 589)
- PEX11A (peroxisomal biogenesis factor 11 alpha)
- MAMLD1 (mastermind like domain containing 1)
- GPER1 (G protein-coupled estrogen receptor 1)
- IKZF1 (IKAROS family zinc finger 1)
- INPP4B (inositol polyphosphate-4-phosphatase type II B)
- CEP57 (centrosomal protein 57)
- EVL (Enah/Vasp-like)
- CCL2 (C-C motif chemokine ligand 2)
- ABCC5 (ATP binding cassette subfamily C member 5)
- NOSIP (nitric oxide synthase interacting protein)
- RWDD3 (RWD domain containing 3)
- RRS1 (regulator of ribosome synthesis 1)
- TOE1 (target of EGR1, exonuclease)
- HERC6 (HECT and RLD domain containing E3 ubiquitin protein ligase family member 6)

Decreased expression (22):
- PPP2R3C (protein phosphatase 2 regulatory subunit B''gamma)
- ATP6V1D (ATPase H+ transporting V1 subunit D)
- PCCB (propionyl-CoA carboxylase subunit beta)
- IARS2 (isoleucyl-tRNA synthetase 2, mitochondrial)
- PCNA (proliferating cell nuclear antigen)
- LDHD (lactate dehydrogenase D)
- UGDH (UDP-glucose 6-dehydrogenase)
- HERPUD1 (homocysteine inducible ER protein with ubiquitin like domain 1)
- MRPS2 (mitochondrial ribosomal protein S2)
- OXA1L (OXA1L mitochondrial inner membrane insertase)
- ZNF586 (zinc finger protein 586)
- HMGCS1 (3-hydroxy-3-methylglutaryl-CoA synthase 1)
- CCNB2 (cyclin B2)
- CDKN1B (cyclin dependent kinase inhibitor 1B)
- PLK1 (polo like kinase 1)
- TLR4 (toll like receptor 4)
- ST6GALNAC2 (ST6 N-acetylgalactosaminide alpha-2,6-sialyltransferase 2)
- RAI14 (retinoic acid induced 14)
- YME1L1 (YME1 like 1 ATPase)
- ADI1 (acireductone dioxygenase 1)
- TES (testin LIM domain protein)
- MTA1 (metastasis associated 1)
